LJP005 SKBR3 3H-PF-477736-0.37
Homo sapiens, Enrichr library LINCS L1000 Chem Pert

Set type: genes differentially expressed after treatment with a drug or compound
Resource: https://clue.io/

Up-regulated or higher (48):
- DDIT4 (DNA damage inducible transcript 4)
- NEFH (neurofilament heavy chain)
- ANPEP (alanyl aminopeptidase, membrane)
- XIST (X inactive specific transcript)
- AURKA (aurora kinase A)
- CENPA (centromere protein A)
- SCGB1D2 (secretoglobin family 1D member 2)
- TNFAIP3 (TNF alpha induced protein 3)
- RND3 (Rho family GTPase 3)
- BCL6 (BCL6 transcription repressor)
- MYC (MYC proto-oncogene, bHLH transcription factor)
- THAP11 (THAP domain containing 11)
- KCNE4 (potassium voltage-gated channel subfamily E regulatory subunit 4)
- IGFBP5 (insulin like growth factor binding protein 5)
- AXIN1 (axin 1)
- ZFP36 (ZFP36 zinc finger CCCH-type)
- KIF20A (kinesin family member 20A)
- NFKBIA (NFKB inhibitor alpha)
- NLRP2 (NLR family pyrin domain containing 2)
- NTS (neurotensin)
- RARRES1 (retinoic acid receptor responder 1)
- PDE4B (phosphodiesterase 4B)
- HERPUD1 (homocysteine inducible ER protein with ubiquitin like domain 1)
- TPM1 (tropomyosin 1)
- PLK1 (polo like kinase 1)
- BTG1 (BTG anti-proliferation factor 1)
- IER5 (immediate early response 5)
- FOS (Fos proto-oncogene, AP-1 transcription factor subunit)
- CDC20 (cell division cycle 20)
- ID4 (inhibitor of DNA binding 4)
- IER2 (immediate early response 2)
- SCGB2A1 (secretoglobin family 2A member 1)
- BHLHE40 (basic helix-loop-helix family member e40)
- SPP1 (secreted phosphoprotein 1)
- ID1 (inhibitor of DNA binding 1)
- IER3 (immediate early response 3)
- DUSP1 (dual specificity phosphatase 1)
- JUN (Jun proto-oncogene, AP-1 transcription factor subunit)
- ZFP36L2 (ZFP36 like 2 zinc finger CCCH-type)
- PAK1 (p21 (RAC1) activated kinase 1)
- NGRN (neugrin, neurite outgrowth associated)
- PRUNE2 (prune homolog 2 with BCH domain)
- EGR2 (early growth response 2)
- TSC22D3 (TSC22 domain family member 3)
- TFF1 (trefoil factor 1)
- KLF6 (KLF transcription factor 6)
- ATF3 (activating transcription factor 3)
- CENPE (centromere protein E)

Down-regulated or lower (39):
- ADGRF5 (adhesion G protein-coupled receptor F5)
- ADH1B (alcohol dehydrogenase 1B (class I), beta polypeptide)
- AMOTL2 (angiomotin like 2)
- ANXA5 (annexin A5)
- AQP1 (aquaporin 1 (Colton blood group))
- AQP3 (aquaporin 3 (Gill blood group))
- ASPN (asporin)
- BEX3 (brain expressed X-linked 3)
- BNIP3L (BCL2 interacting protein 3 like)
- CCNE2 (cyclin E2)
- CLCA4 (chloride channel accessory 4)
- CREB1 (cAMP responsive element binding protein 1)
- CTSH (cathepsin H)
- CXCL13 (C-X-C motif chemokine ligand 13)
- CXCL14 (C-X-C motif chemokine ligand 14)
- DDX3Y (DEAD-box helicase 3 Y-linked)
- EFHD1 (EF-hand domain family member D1)
- EGFR (epidermal growth factor receptor)
- EIF1AY (eukaryotic translation initiation factor 1A Y-linked)
- FAS (Fas cell surface death receptor)
- FOXC1 (forkhead box C1)
- GOLM1 (golgi membrane protein 1)
- GUCY1A1 (guanylate cyclase 1 soluble subunit alpha 1)
- HOXA5 (homeobox A5)
- HOXB6 (homeobox B6)
- IFI27 (interferon alpha inducible protein 27)
- IGKC (immunoglobulin kappa constant)
- IL18 (interleukin 18)
- KDM5D (lysine demethylase 5D)
- MAOA (monoamine oxidase A)
- MBP (myelin basic protein)
- RARRES2 (retinoic acid receptor responder 2)
- RPS4Y1 (ribosomal protein S4 Y-linked 1)
- SFN (stratifin)
- SLC6A8 (solute carrier family 6 member 8)
- SMPDL3A (sphingomyelin phosphodiesterase acid like 3A)
- TNFSF10 (TNF superfamily member 10)
- TSPAN4 (tetraspanin 4)
- USP9Y (ubiquitin specific peptidase 9 Y-linked)
